RPS6KL1
Homo sapiens, Harmonizome dataset LINCS L1000 CMAP CRISPR Knockout Consensus Signatures

ribosomal protein S6 kinase-like 1.  (NCBI Entrez Gene Database, 83694)

Link: https://ncbi.nlm.nih.gov/gene/83694
Set type: gene perturbation
Association: gene-gene associations by differential expression of gene A following perturbation of gene B
Measurement: gene expression by L1000 assay

Increased expression (250):
PROM1, TM4SF1, HSPA1A, DHRS2, XIC, CDKN1A, ATF3, TFPI2, HMOX1, DDIT3, PMAIP1, CPM, MYO6, EGR1, GLIPR1, PLAAT3, ABCG2, TFPI, KYNU, CYBA, ATP2B1, VNN1, AMIGO2, COG7, TEX10,
SAT1, QPRT, ELL2, SCGB2A1, GLRX, NEU1, CORO1C, GADD45A, FOSB, ARHGEF3, ADM, SLC1A1, RGS2, GRAMD2B, OXTR, PAPSS2, KCNJ16, MAFF, PEG3, ASRGL1, GPX3, H2BC5, ATP6V1G1, AKAP12, ITM2C,
SERPINE1, TNFAIP3, ZNF721, PLIN2, CREM, PXDC1, CHIC2, LGALS13, SFRP1, ATP6V1C1, MYOF, KLF9, H2AC8, RBM34, NFIL3, XBP1, PERP, CITED2, WAPL, ITCH, TSLIG2, CLU, CXCL2, ZDHHC14, GLA,
TNIP1, SPATS2L, SERPINA5, BAZ2B, NT5C2, PFKP, TPBG, NAPG, GOLT1B, SMAD3, DKK1, SMARCA2, CHAC1, SLC38A1, SLC16A4, CAB39, RELB, SQSTM1, IL6R, VAMP8, DNAJA1, RAB8B, AOC1, SGCB, RALA,
GPR137B, TRIP12, HMGA1, MAOB, SLC31A1, ARHGEF2, DPP4, ZBTB38, IL6ST, POLR2D, EPS8, FOS, BRD2, PTN, B4GALT4, RPP38, HOXC10, REXO5, ZNF189, UCP2, DLK1, ZNF160, TIPARP, MAGEH1, TMOD1,
MAGED2, RBM47, EIF5A, DRC9, ALDH8A1, ITM2A, ISG20, RGS5, RETREG2, RIT1, SPSB1, BHLHE41, SYNE1, HSPA5, PLAAT1, SELE, MT1M, PRSS8, S100A11, ATP9A, XPNPEP1, TENT5C, C21orf91, CD34, DYNLT1,
WAC, CLDN10, RIPK2, CXCL8, GOT1, DNAJB6, MET, TANK, AKR1C2, SPAG9, BTF3P11, IFI6, LYPD1, RRAGD, NOTCH2NLA, TSPAN8, TSC22D3, IRAG2, MARCHF6, TDRD7, MAP1LC3B, MELK, SEC31A, SMURF2, BRINP3,
ATP8B1, TNFSF10, MIR22HG, PLK2, TSC22D1, OGA, REEP5, ERGIC2, BMP6, FOXF1, ZNF165, LMO2, RAB5A, NRXN2, RGS1, DNAJC3, MATN2, ELF5, MGLL, HEXB, SDC4, FHL2, STK10, EZR, SP100,
ABHD4, AKIRIN1, SERPINB8, TSPAN12, BBX, DIRAS2, PARP12, CTSL, FRMD4A, FOLR1, SGCE, MGAT4A, SULT1C2, ARHGAP29, MPPED2, TOX4, PCSK1N, UBASH3A, PAGE1, PDGFA, NAV3, ARHGAP12, ADAMTS1, NPC1, HIVEP2,
CNOT4, AMDHD2, CTH, TSPAN5, UPK1B, TAC1, GAPVD1, YPEL5, GSTM3, KCNF1, MRPS16, DUSP5, ZBTB10, NAP1L2, LCN2, CPVL, ENPP1, MDK, SWAP70, KRT18, ATG101, SPRED2, IFRD2, PRDX1, TACSTD2

Decreased expression (249):
RPS4Y1 KDM5D EIF1AY NFATC3 CCNB1 PCNA DDX3Y SELENBP1 JCHAIN LEF1 NUSAP1 NPM3 CD320 SKP2 SLC6A8 COL5A2 PRDX2 CSF2RB CCP110 ALOX5 CXCL9 KIF20A NMU TGFBI GAS1
IGFBP5 VSNL1 SRD5A1 COL5A1 RAPSN SERPINF1 CHKB NEBL EFEMP1 CPA3 ADARB1 NELL2 SPARC MFAP5 IL32 OLFM1 GJA1 UNG IFITM1 CEACAM6 TNNT1 RBM8A MBOAT2 ASPN CEACAM5
PRUNE2 BIRC5 SORD OLFM4 IGLL1 SNX7 SERPINB9 SELENOP DPYD COL11A1 CENPF PCP4 ANOS1 SREBF1 FGG TFF3 PDLIM2 TIMP3 SYBU FOXM1 LMO3 TPST2 USP9Y MMP2 SDC2
DUT ASPM GSTA4 NFE2L2 NETO2 TYMS LTF GOLM1 PAFAH1B1 XPO7 IRS2 KRT1 MCCC2 PDE4A ENO2 RNF130 NRN1 ACTA1 TMPO ACSL1 PTGER3 PLCB4 CNN3 RPIA ENPP2
HNRNPA3 EFNA5 GREM1 PRKDC KIF18B PLSCR3 GPSM2 TTTY15 TCL1B FADS1 LMNB1 DLGAP5 LMNB2 ITGAM PFN1 IGFBP2 TRIB3 TTN TYRP1 CYP2A6 LIMCH1 TEAD4 AHCYL2 BCHE SEMA3C
IDO1 ANGEL2 RARRES2 THY1 HPGD MCM5 PYGL GPNMB SMYD2 MYL2 TFAP2A EPHX2 PCSK1 PIMREG GGH PRKCB CLNS1A CYP4F3 GAL CYP4B1 LY6D CDK2AP1 MMP12 CDC20 AGTR1
DSC2 RUBCNL TCF7L1 CFTR HNRNPA0 ACAT1 GINS1 EIF2AK2 MMP13 COMP VAMP1 CALD1 GBP1 SPRR1B FKBP4 CPOX G3BP1 TCN1 CP FGFR3 PRF1 SPOCK1 PLS3 MCM6 S100A2
KRT6A SPINK5 COL10A1 CD40 IMPDH2 LIG1 RTN1 LGR5 PPP3CA CLCA2 HMGB3 TPSAB1 SERPING1 HP CAMKK2 MUC5B IMPDH1 NME4 SDC1 EPHB2 RNF144A SERPINB3 SUMO3 RUSC1 PRC1
CYP2B6 TLCD3A CIAO3 AQP9 RFC5 CREG1 MYL1 LSM5 NCAPD3 ZMIZ1 POLR1D EXPH5 AURKB SUB1 EEF1A2 VPS72 LCK TCEA1 LTA4H LSS RLIG1 PMCH TNNC2 TFR2 CLIC5
ZNF395 HMGB2 STAT1 NOTCH3 TRAF5 QTRT1 POLR2L RIMS3 GABBR1 MAP3K7 SLC17A7 MPST QDPR PCSK6 GZMK HHEX CPQ MDFIC CYFIP2 KCNS3 NFE2L3 FZD5 MXRA5 ENPP4
